Organism: Rattus norvegicus
Source: Enrichr library DrugMatrix
Set type: genes differentially expressed in rat or human cells and tissues after a compound
Resource: https://ntp.niehs.nih.gov/drugmatrix/

Up-regulated or higher (297):
Aadac, Abca8a, Acadm, Acsl4, Auh, Akr1c14, Akr1d1, Alcam, Amacr, Ammecr1l, Ankrd13c, Apcs, Apoa2, Apoa5, Apoc1, Apoe, Arl2bp, As3mt, Asgr1, Asgr2, Atg12, Atp5mf, Atp5pb, Avpr1a, Bckdhb,
Bet1, Bri3, C2, C3, C4bpb, C5l1, Calm2, Camk1, Cbr4, Ccdc126, Cd302, Cdc50a, Cdh1, Cdh17, Cdo1, Cela1, Cept1, CES5, Cfi, Chmp5, Clec4a3, Clic2, Cltc, Cmbl, Cmpk1,
Cnn3, Cops4, Cpb2, Cpq, Cr1l, Cstb, Ctsh, Cxcl12, Cyb5a, Cyp1a2, Cyp2a2, Cyp2c11, Cyp2c6, Cyp2e1, Cyp51, Cyp7a1, Cyp7b1, Ddc, Derl1, Dgat2, Dhtkd1, Diaph1, Dlc1, Dmgdh, Dnaja2,
Dnpep, Dpp4, Dram2, Eif2s2, Eif4a1, Emc3, Erlin1, Ethe1, F10, Fabp1, Fads1, Fahd2a, Fbp1, Fcgrt, Fetub, Fmc1, Fmo1, Fmo5, Fndc3a, Foxa2, Ftcd, Fth1, Furin, Gamt, Gchfr,
Gjb1, Glyatl2, Gne, Gnmt, Gnpnat1, Grhpr, Grpel1, Gsta3, Gucy1b2, Hadh, Hao2, Havcr1, Hdip1, HIAT1, Hmgn1, Hnrnpk, Hnrnpm, Hp, Hsd17b2, HSD3B, Icam1, Il33, Impa1, Itih4, Jade1,
Kank1, Kat2b, Kdelr1, Kdelr2, Pnp, Klkb1, Kmo, Krcc1, Lamp2, Lcat, LOC100910973, Lrp11, Ltap1, Lyplal1, Maob, Marchf6, Mat1a, Mat2b, Mbl1, Mdh2, Mgst1, Mpc1, Mrpl32, Mrpl9, Msmo1,
Mtarc2, Mxd4, Myh9, Ndfip1, Ndufa3, Ndufa5, Ndufb11, Ndufb8, Nek7, Nfe2l2, Nipsnap1, Nipsnap3a, Nit2, Nme1, Npm1, Nrep, Numb, Oaf, Otc, Pacc1, Papss2, Pbld1, Pcbp1, Pccb, Pdcd6ip,
Pdia4, Pgcka1, Phb2, Pigr, Plaat3, Plpp5, Pon1, Pon2, Ppif, Prdx1, Prkd3, Prodh2, Psma2, Psma5, Psma6, Psmb10, Psmb7, Psme1, Psme2, Rab11a, Rab5if, Rbbp7, Rbis, Rbm39, Rbp1,
RGD1309362, RGD1564906, RGD1565157, Rmi1, Rnaset2, Rnf128, Rnf139, Rnls, Rnpc3, Rpl10, Rpl10a, Rpl23, Rpl32, Rpl39, Rpl6, Rps10, Rps17, Rps19, Rps20, Rps6, Rps8, Rpsa, Rreb1, Scp2, Sdc2,
Sdcbp, Sds, Sec11a, Sec23b, Selenof, Selenoh, Selenop, Selenow, Serbp1, Serpina10, Sfr1, Slc19a2, Slc25a30, Slc37a4, Slc38a3, Slc40a1, Slco2b1, Snrnp25, Snrpel1, Sod1, Spcs3, Spp2, Srd5a1, St3gal6, Stat2,
Stt3b, Sub1, Sult1a1, SULT1C1, Sult1e1, Sult2a1, Tbca, Tceal8, Tcp11l2, Tgoln2, Timm23, Tm4sf4, Tm9sf2, Tmed10, Tmed2, Tmed7, Tmed9, Tmem256, Tmem50a, Tpt1, Tram1, Trappc13, Trpm7, Tspan12, Tubb4b,
Txn1, Txndc12, Uba2, Ugdh, Ugp2, Ugt2b15, Upb1, Uqcrh, Use1, Usp33, Vegfa, Vps29, Vtn, Washc3, Wbp2, Wdr13, Xylb, Yipf5, Yrdc, Zfand6, Zfp598, Zfyve21

Down-regulated or lower (303):
Cpn1, Sparc, Ephx1, Atf3, Cisd3, Tent4b, Etfb, Hspa8, C18h18orf32, Rnase4, Nr1h3, Pfkfb1, Cideb, Capn15, Mgat3, Alad, Serping1, Alb, Serpind1, Mvd, Map2k5, Slc25a3, Adipor2, Csad, Acadvl,
RGD1561181, Tacr1, Ttc13, Ang, Uqcc2, Fam162a, Atp5mc1, Nudt4, Acaa1b, Timm8a1, Akr1a1, Tmem14c, Tmem150a, Chka, Apoa1, Pkig, Polg2, Mif, Ccs, Enc1, Atp5mc3, LOC685548, Cd14, Zfp644, Samm50,
Cdkn1a, Fbxo9, Cyp3a18, Faap24, Adamts1, Hspa5, Sdf2l1, Hbs1l, Mrps9, Vmp1, Tat, Prph, Araf, C1qb, Ppp2cb, Tsku, Psmb4, Adh1c, Gstm1, Rps15, Swi5, Larp4b, Mgat4b, Jun, Slpi,
Ppp1r3c, Abcc6, Ghdc, Gck, Ctsl, Stac3, Dusp2, Timm13, Acsl1, Serpini2, Pgk1, Pgap6, Mrfap1, Atp5mc2, Ndufs7, Tspan31, Ppcs, Bkgd, Acox1, Mpst, Sigmar1, Kcna2, Insig2, Pxmp2, Mfsd2a,
Msrb1, Urod, Hrg, Timm10, Ppa1, Gadd45a, G6pc1, Ibsp, Herpud1, Ces1c, Cisd1, Tprg1l, Cox5a, Inmt, Popdc2, Canx, Smim14, Cavin3, Psmc4, Shmt2, Slc22a1, Bsg, Vps51, Tmem147, Retsat,
Rdh16, Mrpl42, Cth, Nlgn2, Ldha, Glod5, Arl6ip5, Acadl, Pecr, Lgalsl, Hal, Atp5f1d, Gda, C9, Erap1, Ifrd1, Slc39a4, Comt, Gdi2, Itih3, Cyp3a23-3a1, Pc, Acads, Sar1b, Cox7b,
Selenbp1, Gbe1, Azgp1, Cycs, Rab17, Agt, Adora3, Psmd4, Btg2, Xpo1, Mrps5, Slc25a10, Mpp1, Zfp354a, Hsd17b10, Masp2, Acss2, Napa, Rarres2, Vkorc1, Dapk1, Glul, Col4a1, Ndufb5, Stmn1,
Suclg1, Snx3, Pah, Parp16, Dio1, Eef1b2, Atp5f1a, Ldhal1, Pklr, Ier2, Inhbe, Rrp7a, Txndc15, Serpina11, Hmga2, Tfrc, Ncln, Creg1, Slc6a13, Rpl12, Gc, Fgb, Pdia3, Dpyd, Macrod1,
Atp1b1, Dnajc15, Mgmt, Wsb2, Abcb6, Fads2, Clu, Tst, Mcrip2, Fmo3, Tmbim6, Dnajc3, Naxd, Acaa2, Arg1, RGD1563521, Mpnd, Banf1, Guk1, Cops9, Glrx3, Depp1, Plpp3, Cyp2c22, Phlda3,
Clpx, Mrps16, Serpina3c, Tmem176a, Gys2, Isca2, Nr1h4, Gars1, Sc5d, Tmem97, Ndufb7, Cops2, Sars1, Pxmp4, Secisbp2l, Hacl1, Taldo1, Mag, Fbxw5, Gadd45gip1, Lman1, G0s2, Trap1, Sert1, Fabp7,
Ehhadh, Serpina3n, Haao, Cdc42, Rpl29, Tmem205, Cp, Serpina3m, Erp29, Gabarap, Man1a1, Ran, Khk, Tagln2, Rps11, Ppdpf, Reep6, Gpat4, Nfib, Gstt3, Pmvk, Klf6, Lamtor2, Csrp1, Zfp36l1,
Nptxr, Pts, Ttn, Sdhb, Pnrc1, Slc27a2, Pdlim1, Fasn, Gckr, Akr7a3, Mrpl16, Ca3, Rida, Alas2, Tsc22d1, Smad5, Amfr, Slc38a2, Pgam1, Ppp4r3a, Gclc, Crat, Acta2, Fcna, Slc22a7,
Pttg1ip, Clk4, Sumo3

Gene set: Lomefloxacin-2000 mg/kg in CMC-Rat-Liver-5d
